Organism: Homo sapiens
Source: Enrichr library L1000 Kinase and GPCR Perturbations
Set type: genes differentially expressed after knockdown, knockout, mutation or overexpression of the named gene
Resource: https://clue.io/

Up-regulated or higher (300):
AAK1, ACAN, AFF2, ANAPC5, APAF1, APOBR, AQR, ARHGEF12, ARHGEF5, ARPIN, ARSD, ATG10, ATG12, ATN1, ATP2B3, ATXN3, AVPR1A, BORCS8, BRD4, C22orf31, C5AR2, CA5A, CARD9, CASP10, CCDC87,
CCNB1IP1, CD226, CDK5R2, CDK5RAP1, CDX4, CEACAM6, CELP, CELSR3, CEP295, CHD4, CLEC4E, CLIC2, CLOCK, CLPX, CNTN2, COL8A2, COXFA4L2, CRACDL, CREBZF, CRYGA, CUEDC1, CUL7, CUL9, CYRIB, CYTIP,
DAGLA, DBF4B, DCAF13, DCAF16, DGCR6L, DHX58, DLG3, DNAAF1, DRD2, DTNB, DYNC1LI2, EDN2, EFNB1, EHHADH, ELMO3, EML1, EPO, ERBB3, FAN1, FBXL18, FBXL8, FBXO22, FGF5, FICD, FKBP1A,
FLJ42627, FMO6P, FOCAD, FPGT, FUT9, GABARAPL3, GABRA3, GIPR, GOLGA1, GRIA3, GRIN2B, GRM8, GSTM2, H1-5, H2BC15, H3-4, HECA, HMG20A, HNF4G, HNRNPUL1, HSD17B8, HYAL4, IBA57, IFI35, IFI44,
IFI44L, IFNA2, IKZF2, IL18BP, INE1, IRAK4, IRF3, IRF7, IRGQ, JAG2, JAK3, KCNA6, KDM4C, KDM8, KHDC1L, KIF25-AS1, KLHL12, KLHL3, KLK14, L3MBTL1, LAMA2, LAP3, LINC00472, LINC01565, LOC100131510,
LOC100506571, LOC257152, LPCAT4, LRRC32, LTN1, LY6G6E, MAGEB3, MAML3, MAP2K7, MAPK4, MBD1, MBTD1, MCC, MED17, MGAT5, MILR1, MKRN7P, MON1B, MSR1, MST1L, MTF1, MVB12B, MX2, MYO15A, N4BP1,
NBR2, NDUFAF7, NEMP1, NEURL1, NF1, NFAT5, NFKB2, NINJ1, NOCT, NOP2, NR1I3, NR2E3, NR5A1, NUMA1, OBP2A, OCLM, OPHN1, OR10J1, OR3A2, ORC1, OSBPL2, P2RX2, PAK5, PCDH1, PDE1B,
PDE4DIP, PDX1, PERP, PGAP1, PHEX, PHKG1, PIKFYVE, PITX3, PKNOX2, PLA2G3, POLRMT, POU3F4, POU6F2, PPP1R3D, PRICKLE3, PRKACB, PRKCQ, PRKD2, PRLH, PSMB8, PWP2, RAB27A, RAB40A, RALGPS1, RAPSN,
RARB, RBFOX2, RBM26, RIGI, RNASEL, RNF121, RNF146, ROBO4, RPL9, RTN2, SACK1E, SAMD9, SARS1, SCAI, SCN9A, SCO2, SEC14L3, SEC24D, SEMA3F, SERGEF, SETDB1, SH2D3C, SHANK1, SHFL, SIGLEC8,
SIX2, SLC1A5, SLC24A1, SLC28A1, SLC34A1, SLC49A3, SLC66A1, SLC7A6, SLCO1A2, SMAD5, SMAD6, SMC5, SOCS2, SPIN2A, STAT5A, STRA6, STX4, SYN2, TACR1, TAF1, TAS2R14, TBC1D2B, TBCD, TBX1, TCP10L,
TCP11L1, TEC, TERT, TEX41, THAP3, THRA, TJAP1, TMCC1, TMEM53, TMPRSS6, TNFSF18, TNIP3, TNS2, TNS4, TOR1B, TOX4, TP53BP1, TRPM6, TTC31, TTC38, TTLL1, TUBB7P, UFL1, USP15, USP6,
VPREB3, WIPI1, WIZ, YARS1, ZC3H11A, ZC3H7B, ZFTRAF1, ZKSCAN5, ZMYM1, ZMYM6, ZNF221, ZNF227, ZNF234, ZNF257, ZNF34, ZNF419, ZNF426, ZNF440, ZNF506, ZNF518A, ZNF556, ZNF76, ZNF783, ZSWIM1, ZXDC

Down-regulated or lower (300):
AAAS, ABCD3, ABHD5, ACP6, ACRV1, ACTG2, ADAM8, AMIGO2, ANKMY1, ANKRD40, ANTXR1, ANXA2, ANXA2P3, ARL8B, ARSL, ATAD3A, ATG14, ATP2B4, ATP5PD, ATP6V0A1, B9D2, BFSP1, BHLHE41, BMP1, BMPR1B,
BRD1, BRMS1, BTC, BTD, BTN2A3P, CACNG4, CAPNS1, CARM1, CASZ1, CBL, CBX7, CCDC85C, CCDC92, CCN1, CCN2, CCNI, CCT5, CD1C, CD48, CDC25C, CENPB, CFAP46, CLCF1, CLPB, CLPTM1,
CNGB3, CNIH3, CNN1, CNOT8, COPS6, COPS8, COQ8A, COTL1, COX4I1, CPNE6, CUL2, CUTC, CXCR1, DAG1, DBN1, DCP1A, DDAH1, DDX23, DENND5B, DIAPH1, DLK2, DNAJC6, DNASE2B, DNM1, DOK2,
DPEP3, DPH5, DRAM1, DRC9, DUSP3, DVL1, DYNC1H1, EFCAB11, EIF4EBP2, EIF5, EMC3, EMD, ENO1, ENTPD2, EPHA2, ERG28, ERP29, EVL, FAABTP, FAM114A2, FAM66D, FGB, FGF7, FKBP4, FNDC11,
FUZ, FZR1, GAL, GAL3ST1, GJA1, GLB1L, GNAS, GNB2, GRK2, HAGH, HGF, HIVEP3, HLA-DPB1, HLA-DRB6, HSF2, IDH3B, INTS5, INTS6, ITGA6, ITGB3, KANK3, KAZN, KCNK12, KDM1A, KIAA0485,
KIF15, KIF3C, KIFC3, KLHDC4, KNL1, KRR1, KRT81, LAGE3, LANCL2, LARP1, LBR, LDLRAP1, LGALS4, LGR5, LILRA3, LMX1B, LOC100507630, LOC79999, LSM3, M6PR, MAP2K5, MAPKAP1, MARCHF5, MAST2, MBOAT7,
MFF, MKNK2, MNX1, MOSPD3, MRPL20, MRPS18C, MTMR4, MYL10, NABP1, NCAPH, NCR2, NDRG3, NDUFA7, NELFE, NFE2L1, NFKBIB, NIN, NMUR1, NOP14-AS1, NPTXR, NUP153, NUP37, NXN, OCM2, ORMDL2,
OSER1, OTC, PA2G4, PAK2, PAWR, PAX9, PDLIM4, PELO, PES1, PEX6, PGRMC1, PHACTR4, PHF1, PIERCE1, PIGQ, PIWIL1, PMPCB, PNPLA3, POFUT1, POLR2A, POLR3F, POMT2, PPP1R12A, PPP1R2, PPP1R7,
PPP2R5D, PRAF2, PRC1, PRIM1, PRKD1, PRPH, PRRC1, PSAP, PSMB4, PSMB6, PSMC3IP, PSMD1, PSMD6, PTCD1, PTGES2, RAB28, RABGGTA, RABL3, RAMP1, RAMP2, RAN, RASGRP2, RAX, RBM38, RCE1,
RFPL3, RHOF, RNF208, RNPEPL1, ROM1, RPL13A, RPL27, RPL32, RPS3A, RPS4X, RUFY2, SAC3D1, SBSPON, SCGB1D2, SFRP5, SIRT6, SIX5, SLC35C1, SLC35F6, SLC5A4, SMARCA4, SMARCC1, SNRPB2, SNX6, SOX18,
SPP2, SRC, STAT3, STMN3, SUPT7L, SYNGR1, TAGLN, TAL1, TBK1, TEX30, TFDP1, THAP1, TINF2, TLE6, TM6SF1, TMEM121, TMEM183A, TNKS, TPM1, TPM2, TRBV10-2, TREH, TRIM10, TSGA10, TSHR,
TSPAN2, TSPO2, TUB, TUBA1A, TXNL4A, TYRO3, TYW2, ULBP1, UPF3A, URGCP, USP49, VDAC1, VIM, VPS41, WAPL, WDR4, WDR83OS, WRNIP1, WWC1, XRCC4, YIF1B, ZMYND10, ZNF208, ZWINT, ZYX

Gene list: PRKX knockdown 96h HA1E
